Organism: Homo sapiens
Source: Enrichr library HDSigDB Human 2021
Set type: gene signatures collected for Huntington's disease research
Resource: https://www.hdinhd.org/

Genes (56):
- ABHD1 (abhydrolase domain containing 1)
- ANKRD44 (ankyrin repeat domain 44)
- ARHGAP24 (Rho GTPase activating protein 24)
- ARMH4 (armadillo like helical domain containing 4)
- ASB10 (ankyrin repeat and SOCS box containing 10)
- CA5B (carbonic anhydrase 5B)
- CDH4 (cadherin 4)
- CDO1 (cysteine dioxygenase type 1)
- CES1 (carboxylesterase 1)
- CES1P1 (carboxylesterase 1 pseudogene 1)
- CLN6 (CLN6 transmembrane ER protein)
- CLSTN3 (calsyntenin 3)
- CORIN (corin, serine peptidase)
- CSF2RB (colony stimulating factor 2 receptor subunit beta)
- CSF3R (colony stimulating factor 3 receptor)
- DIO2 (iodothyronine deiodinase 2)
- ENTPD4 (ectonucleoside triphosphate diphosphohydrolase 4)
- FBH1 (F-box DNA helicase 1)
- GALNT11 (polypeptide N-acetylgalactosaminyltransferase 11)
- GNB3 (G protein subunit beta 3)
- GPAM (glycerol-3-phosphate acyltransferase, mitochondrial)
- GPX8 (glutathione peroxidase 8 (putative))
- GSTA1 (glutathione S-transferase alpha 1)
- GSTA2 (glutathione S-transferase alpha 2)
- GSTA3 (glutathione S-transferase alpha 3)
- GSTA5 (glutathione S-transferase alpha 5)
- GTF2E1 (general transcription factor IIE subunit 1)
- HEATR5B (HEAT repeat containing 5B)
- HTT (huntingtin)
- IGSF9B (immunoglobulin superfamily member 9B)
- IL1B (interleukin 1 beta)
- ITGA2B (integrin subunit alpha 2b)
- MMP8 (matrix metallopeptidase 8)
- NABP1 (nucleic acid binding protein 1)
- NDRG4 (NDRG family member 4)
- NPPB (natriuretic peptide B)
- PACSIN2 (protein kinase C and casein kinase substrate in neurons 2)
- PPP1R3C (protein phosphatase 1 regulatory subunit 3C)
- PRUNE2 (prune homolog 2 with BCH domain)
- RBP4 (retinol binding protein 4)
- RBPMS2 (RNA binding protein, mRNA processing factor 2)
- RETNLB (resistin like beta)
- RHBDL3 (rhomboid like 3)
- S100A8 (S100 calcium binding protein A8)
- S100A9 (S100 calcium binding protein A9)
- S100B (S100 calcium binding protein B)
- SCD (stearoyl-CoA desaturase)
- SCN4A (sodium voltage-gated channel alpha subunit 4)
- SELL (selectin L)
- SPCS3 (signal peptidase complex subunit 3)
- SYDE2 (synapse defective Rho GTPase homolog 2)
- TCP11L2 (t-complex 11 like 2)
- TREML2 (triggering receptor expressed on myeloid cells like 2)
- TRIM7 (tripartite motif containing 7)
- TSC22D1 (TSC22 domain family member 1)
- XPO4 (exportin 4)

Set: Differentially Expressed Genes In The Heart Of HD Q175 Mice PMID26900923
Study: PMID:26900923
